# HNF1A

Organism: Homo sapiens
Source: Harmonizome dataset CM4AI KOLF21J CRISPRi Gene Perturbation Atlas
Set type: gene perturbation
Association: gene-gene perturbation associations by differential expression of gene A following perturbation of gene B
Measurement: gene expression by RNA-seq

HNF1 homeobox A. The protein encoded by this gene is a transcription factor required for the expression of several liver-specific genes. The encoded protein functions as a homodimer and binds to the inverted palindrome 5'-GTTAATNATTAAC-3'. Defects in this gene are a cause of maturity onset diabetes of the young type 3 (MODY3) and also can result in the appearance of hepatic adenomas. Alternative splicing results in multiple transcript variants encoding different isoforms. [provided by RefSeq, Apr 2015] (NCBI Entrez Gene Database, 6927)

Increased expression (215):
FZD1, FOXG1, WT1, PPP1R3A, SCEL, TGM1, PGC, NEURL3, EGR2, C8orf89, MLC1, C15orf62, IZUMO4, AREG, GOLGA8J, C2orf78, PMP2, DLL4, CPB1, DCN, CXorf65, HYAL4, TNNI2, FGL2, TMEM72,
VTN, KLRC1, SLC22A11, OR5P3, HHEX, FOXL1, FPR2, CCL3L3, WEE2, USH1G, LCN12, GJA10, MCTS2, NPIPA3, ZNF556, AVPR2, ALX4, C11orf87, RIMBP3C, FHL5, LONRF3, TBATA, PTGS1, SULT1A4, DAPP1,
SPRR1B, ZAP70, OR8A1, HDC, OR1R1, SMIM35, TEX13C, TEX55, BNIP5, LORICRIN, AFDN, ROPN1B, PNLIPRP3, RHEX, H4C14, CIMIP3, TEKTL1, CIMIP2C, SSU72L2, EPCIP, CIMIP7, LY6S-AS1, CPNE8-AS1, C1orf232, ASB11,
SF3B5, VASP, KCNT1, C1QL4, SH3TC1, SCRT2, CYP3A4, MAG, MAGEB1, PRB4, MYOC, GJD4, S100P, TTR, GRAP, SELL, DYNLRB2, TAS1R1, IL1RN, IL1R2, PLD4, SLFN14, PCDHGA2, CEACAM16, HTR1B,
B4GALNT1, DMTN, SI, ADGRF5, LST1, FITM1, PRSS38, HAND2, LHX3, RGS8, TRIM7, ESAM, CLEC9A, ANKRD60, CST1, CST7, CSTA, RGSL1, IFNL4, MUCL1, GPR119, VRTN, OR52L1, FOXS1, OR52N5,
MPC1L, UBD, MAS1, APOBR, PITX1, MMP13, GPR150, IL21, FXYD2, FXYD3, SLC10A5, EOMES, CYP4A22, GPAT2, NPY2R, RTP4, ITIH3, PHGR1, TAS2R46, LRRC31, CETP, PFN3, EFCC1, DNAJC22, MAGEA12,
CLCA2, ZPLD1, GPANK1, MAIP1, WDR6, CXCL1, STAU1, TBC1D7-LOC100130357, NME2, GPSM1, KAT6A, ZMYND11, MT1X, PRPF40B, SUSD2, UQCR10, PQBP1, SUN3, CDS1, CMTM6, FAM91A1, BAG2, ALPK1, B4GALT7, TACR2,
C1orf210, MT1E, ITK, LSM4, CPNE8, SNX17, VPS28, MMP17, MTERF4, COMMD6, GJC2, KIAA1755, ZNF273, POLR2F, TBCEL, BUD13, SRSF3, RCAN3, PPP1R11, SPATA24, SLC7A3, GAR1, TMEM225B, RILPL2, FAXC,
NSUN7, URM1, SCAMP5, GRB7, EDNRB, MRPS6, SLC6A12, RPL6, DNAH10, TEX53, SLC9C2, HCRT, OR2F1, PITX2, F8A1

Decreased expression (107):
CYP2C19, NXPH4, TDRD10, BTNL2, SLC2A7, SCN2B, ROBO4, TWIST1, CLDN34, NPFFR1, ZNF367, HORMAD1, ZBTB44, TFPI2, NOTUM, FGF18, AVP, DISP2, LGALS2, SDSL, PDE6C, KLF4, FAM151A, GPRC6A, ZNF593OS,
BIN2, GPSM2, PNLIPRP1, HTR3C, CCR6, PIWIL1, KLK15, LRTM3, KCNF1, ACSM1, OAF, PHC3, GNAL, MRTFB, CDC73, NUP188, SCRN3, CC2D1B, ZBTB43, SLC10A4, AGMO, MTBP, INPP4A, TTC12, MAGI2,
ISM1, ARFGEF1, FAF1, PPP6R3, EHMT1, IL12RB2, ACSF3, DDX47, TOR1AIP2, ZDHHC20, FAM117B, RNF141, MSN, ZNF568, SLC25A36, ZMYM4, EXD2, MAP3K8, CFAP52, ARHGEF10, RARRES2, CASK, DDX10, OCLN, NKX3-1,
ANKRD55, CXCR2, FITM2, MANEA, SPA17, ARHGAP19, MEIKIN, CLCNKA, P2RX1, LYST, PPM1F, HK2, LRRC69, PSMF1, RND2, MAMSTR, ZNF776, KCND1, GCHFR, ACSL3, PAPSS2, ZNF71, HADH, S100A2, NUPR1,
AP5M1, C1RL, RRS1, FAM47E, PUM2, BCO2, SMTN
